Set: NETO2
Species: Homo sapiens
Database: Harmonizome dataset LINCS L1000 CMAP CRISPR Knockout Consensus Signatures
Description: neuropilin (NRP) and tolloid (TLL)-like 2. This gene encodes a predicted transmembrane protein containing two extracellular CUB domains followed by a low-density lipoprotein class A (LDLa) domain. A similar gene in rats encodes a protein that modulates glutamate signaling in the brain by regulating kainate receptor function. Expression of this gene may be a biomarker for proliferating infantile hemangiomas. A pseudogene of this gene is located on the long arm of chromosome 8. Alternatively spliced transcript variants encoding multiple isoforms have been observed for this gene. [provided by RefSeq, Jan 2011] (NCBI Entrez Gene Database, 81831)
Link: https://ncbi.nlm.nih.gov/gene/81831
Set type: gene perturbation
Association: gene-gene associations by differential expression of gene A following perturbation of gene B
Measurement: gene expression by L1000 assay

Increased expression (250):
RPS4Y1, EIF1AY, HBB, KDM5D, LGALS13, CDC20, PPARG, LCP1, OLFM1, GSTA4, ADGRF5, COL4A3, KIF20A, CHRDL1, PAN2, DLGAP5, SORD, POLE2, NFATC3, CDCA4, BIRC5, ADH1B, SCD, MYO5C, GNAS,
LYZ, PTGS2, SPARCL1, ARID4A, SEPTIN10, HS3ST1, PIMREG, RPA3, TRMT5, HMGB1, CD320, PRDX2, OIP5, PBX1, ZBTB18, MECOM, CD99, MGP, CDKN3, ASF1A, RRAGA, NR2F2, IMPA2, GPX3, DDX3Y,
DCXR, PRIM1, SELENOP, AKR7A2, FOXM1, RNASEH2A, SOX11, NMU, CCNA2, GINS1, FASN, ESD, SLC37A4, INSIG1, ADK, DCK, SLCO1B3, NEIL3, PSRC1, CLEC3B, SLC2A4RG, NPY1R, EMP2, NQO2, SRSF7,
ANOS1, FBXO5, PLK1, ELOVL6, SPC25, FABP4, RNASE1, YEATS4, TFPI, PLN, FSTL1, CACNA2D2, SFTPC, TSPAN7, FXYD1, CCNB2, CHKB, ARL3, FRZB, GEMIN2, ID1, ELP5, SRC, CADPS2, NETO2,
CPVL, MDFIC, TSPAN13, ACAT2, HADHA, LPCAT1, BEX1, ANP32A, CXCL14, MTARC1, CEP15, LSM2, DEPDC1, USP13, NCAPD3, HMGN2, ENPP2, PIR, CPA3, CST3, RNF130, CDH3, LGALS1, GUSBP3, ADGRG2,
FHL1, KLHL23, AURKA, MAD2L1, CRIP2, NIPSNAP2, PRMT1, DBF4, TCFL5, SFTPD, SLC25A15, ELN, SFTPA2, AKAP7, PLIN2, SCGB1A1, HSD11B1, DIXDC1, SUMO3, SEPHS1, MFAP4, RMI1, ENO1, TMEM38B, NTS,
TMT1A, BARD1, HMGB2, ALDH3A1, CCNF, NME4, MYH11, GRB14, NR2F1, BUB1, COQ8A, C8orf33, AQP1, MRPL20, LANCL1, DMAC2L, NEK2, LGR4, PGC, HMGB3, PAFAH1B3, ASPH, XRCC5, COQ2, LSM6,
UBE2S, VRK1, LTF, GPC3, B3GNT1, PRC1, IGFBP4, GINS2, TARDBP, FABP5, MCM2, C1QBP, SELENBP1, THYN1, FIS1, SKP2, USP1, AOC3, TAF9B, CDC42EP4, GET1, STON1, CRK, SLC19A1, PCBP1,
PER3, TTK, HSDL2, RBM3, TNS2, PPA2, TGFB3, OLFM4, NDUFB6, SHLD2, PCP4, H2AZ2, CDK1, SDC2, GEMIN4, IMPDH2, HAT1, SNRPA, ATRAID, MALL, VBP1, GLB1, TIMP3, NSMCE4A, ALPK3,
C1orf174, AMD1, LIMCH1, FBL, MIS12, SORL1, PBK, PTTG1, CPB1, KIF18B, ATP1A2, CDCA3, TPX2, NAE1, S100A2, FXYD6, DNASE1L3, CD302, GATM, DHRS3, FADS1, CCR7, GYG2, PLGRKT, LPAR1

Decreased expression (250):
XIC, WDR7, CDKN1A, KRT23, VNN1, SSBP2, IFI27, ATP6V1D, GADD45A, SGK1, SCGB2A1, SCGB2A2, ISG20, RELB, IFI6, NT5E, PLK2, IL32, KRT14, PDZK1IP1, SIK1, IKBKE, KLK10, MVP, CXCL8,
CTSA, SCGB1D2, ISG15, WASHC4, PI3, NEAT1, RGS4, HSPH1, NARS1, UBE2L6, TRIM22, POU2AF1, ENTPD4, ZC3H12A, HMOX1, OPTN, MFAP3L, TYMP, MAFF, SERPINB2, PLAUR, CYB5R1, LY96, COL11A1, STAT1,
MX1, GBP2, BIK, MICAL2, CLTB, LCN2, RND3, STC1, GRN, GPNMB, TPP1, EIF5A, PARP12, DNAJB2, IER5, ENC1, FHL2, SLC38A1, PPP1R15A, TNFRSF10B, TUBB2A, FOSB, MIR22HG, SOD2, PERP,
JUNB, OXTR, NRCAM, IRF7, TNFAIP3, MICB, PRSS23, SCPEP1, UCP2, NEU1, ZMAT3, HAL, PMAIP1, MCL1, TIPARP, CTSD, ERAP1, AMIGO2, CCN2, KLK11, AZGP1, KLF5, MME, MYOF, PELI1,
CYP27B1, SAT1, KLF4, H2BC5, KRAS, DNAJC6, DKK3, SLC12A2, IGF2R, CXCL10, EGR1, MAN2A1, CTSB, TUFT1, SWAP70, PLEKHM1, ADM, AMDHD2, HMGCS2, OAS2, ETHE1, IFIH1, NPAS2, AKAP8, MAP1LC3B,
ZNF91, DUSP5, MBNL2, SLC35D1, TICAM1, CX3CR1, MT1X, GPR137B, NUPR1, HTRA1, IGF1R, THBS1, LRP4, PLK3, TAP1, FOXO1, JMJD6, DUSP4, CXCL2, SLC31A2, PLXNC1, BCL3, SERPINB7, PSAP, TRIB1,
THBS2, SOX9, IRF9, KRT16, MAFB, PLXNA1, STC2, CCL20, CRYAB, PHLDA2, POLDIP2, FTH1, SERPINB8, WARS1, TLE4, BASP1, H2BC12, ZFP36, PICALM, SLC46A3, KLF2, RTCA, CHAC1, DDX3X, HSD17B2,
MUC5B, KRT6A, TPST2, CDH13, ADAM10, MINK1, CA12, RAPGEF2, LAMC2, SMAD3, ATP2B1, PDP1, TM9SF3, GUCY2C, SNAI2, F2RL1, KLF10, SYT1, IL1B, PBXIP1, HECTD3, HSPA6, ABCA12, IFRD1, USP9X,
RRAGC, GCH1, SERPINE1, C1S, FADS3, SERPINA1, TRIM29, PLOD3, P4HA2, TAPBP, ZCCHC2, YPEL5, TNFRSF12A, MFAP5, S100A7, APOL2, LTBP2, SLC7A7, LYPD3, TRANK1, SPINK1, MZB1, KLK5, CAST, MTCL1,
GAS6, LOXL2, GOLGA8A, NCALD, GADD45B, GOT1, ZEB1, EPHA2, ELF4, WASL, EGR3, MYH9, PIP, RIPK2, PTK2B, ATP2B2, LIMK2, ANKRD12, PLSCR1, IRF1, FRY, DNAJB1, PLAU, DUSP10, INA
